Organism: Homo sapiens
Source: Harmonizome dataset Tahoe Therapeutics Tahoe 100M Perturbation Atlas
Set type: drug perturbation
Association: gene-drug perturbation associations by differential expression of gene following drug perturbation
Measurement: gene expression by RNA-seq

Increased expression (100):
- FTH1 (ferritin heavy chain 1)
- LMTK2 (lemur tail kinase 2)
- MBOAT2 (membrane bound glycerophospholipid O-acyltransferase 2)
- IGFBP3 (insulin like growth factor binding protein 3)
- HSPA8 (heat shock protein family A (Hsp70) member 8)
- HSP90B1 (heat shock protein 90 beta family member 1)
- AKAP12 (A-kinase anchoring protein 12)
- EXT1 (exostosin glycosyltransferase 1)
- HSP90AA1 (heat shock protein 90 alpha family class A member 1)
- EIF3A (eukaryotic translation initiation factor 3 subunit A)
- SEMA3B (semaphorin 3B)
- MSN (moesin)
- BMP6 (bone morphogenetic protein 6)
- CALM2 (calmodulin 2)
- LAMB3 (laminin subunit beta 3)
- BNIP3L (BCL2 interacting protein 3 like)
- ANXA5 (annexin A5)
- TPM3 (tropomyosin 3)
- PMM2 (phosphomannomutase 2)
- HSPA9 (heat shock protein family A (Hsp70) member 9)
- ABTB3 (ankyrin repeat and BTB domain containing 3)
- PNPLA8 (patatin like domain 8, phospholipase A2)
- SACK1A (scaffolding CK1 anchoring protein A)
- CLMP (CXADR like cell adhesion molecule)
- MATR3 (matrin 3)
- GBE1 (1,4-alpha-glucan branching enzyme 1)
- RASA3 (RAS p21 protein activator 3)
- VEGFA (vascular endothelial growth factor A)
- RPS2 (ribosomal protein S2)
- BCAR3 (BCAR3 adaptor protein, NSP family member)
- SF3B1 (splicing factor 3b subunit 1)
- ARF4 (ARF GTPase 4)
- VMP1 (vacuole membrane protein 1)
- RNF216 (ring finger protein 216)
- HNRNPU (heterogeneous nuclear ribonucleoprotein U)
- ENTPD7 (ectonucleoside triphosphate diphosphohydrolase 7)
- EIF5B (eukaryotic translation initiation factor 5B)
- NUP58 (nucleoporin 58)
- PPP4R1 (protein phosphatase 4 regulatory subunit 1)
- MMP1 (matrix metallopeptidase 1)
- COG5 (component of oligomeric golgi complex 5)
- PROSER2 (proline and serine rich 2)
- ATP13A3 (ATPase 13A3)
- SIK3 (SIK family kinase 3)
- BCL2L1 (BCL2 like 1)
- NOLC1 (nucleolar and coiled-body phosphoprotein 1)
- MYO5B (myosin VB)
- PPARD (peroxisome proliferator activated receptor delta)
- UAP1 (UDP-N-acetylglucosamine pyrophosphorylase 1)
- RPS7 (ribosomal protein S7)
- FGFR1 (fibroblast growth factor receptor 1)
- FTL (ferritin light chain)
- SUCO (SUN domain containing ossification factor)
- FLNA (filamin A)
- VPS53 (VPS53 subunit of GARP complex)
- P4HA1 (prolyl 4-hydroxylase subunit alpha 1)
- ANKRD11 (ankyrin repeat domain 11)
- YTHDC1 (YTH N6-methyladenosine RNA binding protein C1)
- ITCH (itchy E3 ubiquitin protein ligase)
- AKAP9 (A-kinase anchoring protein 9)
- TMEM117 (transmembrane protein 117)
- RPS18 (ribosomal protein S18)
- ASAP1 (ArfGAP with SH3 domain, ankyrin repeat and PH domain 1)
- FAM13A (family with sequence similarity 13 member A)
- CNST (consortin, connexin sorting protein)
- TTC3 (tetratricopeptide repeat domain 3)
- TMED2 (transmembrane p24 trafficking protein 2)
- TMF1 (TATA element modulatory factor 1)
- CCT6A (chaperonin containing TCP1 subunit 6A)
- PSMD14 (proteasome 26S subunit, non-ATPase 14)
- SBDS (SBDS ribosome maturation factor)
- SEPTIN9 (septin 9)
- PTK2 (protein tyrosine kinase 2)
- EVI5 (ecotropic viral integration site 5)
- HSPH1 (heat shock protein family H (Hsp110) member 1)
- MAP4K4 (mitogen-activated protein kinase kinase kinase kinase 4)
- STAM (signal transducing adaptor molecule)
- HSPA4 (heat shock protein family A (Hsp70) member 4)
- RUNX1 (RUNX family transcription factor 1)
- HIPK2 (homeodomain interacting protein kinase 2)
- WDR43 (WD repeat domain 43)
- PGM3 (phosphoglucomutase 3)
- SCFD2 (sec1 family domain containing 2)
- MACROH2A1 (macroH2A.1 histone)
- MYO9B (myosin IXB)
- NUDCD3 (NudC domain containing 3)
- TMCC3 (transmembrane and coiled-coil domain family 3)
- DDX46 (DEAD-box helicase 46)
- SGMS2 (sphingomyelin synthase 2)
- FMNL2 (formin like 2)
- ZMIZ1 (zinc finger MIZ-type containing 1)
- PNN (pinin, desmosome associated protein)
- CASC3 (CASC3 exon junction complex subunit)
- YWHAQ (tyrosine 3-monooxygenase/tryptophan 5-monooxygenase activation protein theta)
- ZC3H13 (zinc finger CCCH-type containing 13)
- CUL5 (cullin 5)
- EIF4B (eukaryotic translation initiation factor 4B)
- SAMD4A (sterile alpha motif domain containing 4A)
- CHORDC1 (cysteine and histidine rich domain containing 1)
- SEC24A (SEC24 homolog A, COPII component)

Decreased expression (100):
- TMSB10 (thymosin beta 10)
- GAPDH (glyceraldehyde-3-phosphate dehydrogenase)
- ARPC1B (actin related protein 2/3 complex subunit 1B)
- UBC (ubiquitin C)
- LMO7 (LIM domain 7)
- ITGA2 (integrin subunit alpha 2)
- S100A10 (S100 calcium binding protein A10)
- AHNAK (AHNAK nucleoprotein)
- VIM (vimentin)
- BAIAP2L1 (BAR/IMD domain containing adaptor protein 2 like 1)
- CD55 (CD55 molecule (Cromer blood group))
- EGFR (epidermal growth factor receptor)
- MUC17 (mucin 17, cell surface associated)
- FLNB (filamin B)
- POTEF (POTE ankyrin domain family member F)
- VCAN (versican)
- PTMA (prothymosin alpha)
- SDC4 (syndecan 4)
- ASPH (aspartate beta-hydroxylase)
- YWHAZ (tyrosine 3-monooxygenase/tryptophan 5-monooxygenase activation protein zeta)
- ITGA6 (integrin subunit alpha 6)
- DSG2 (desmoglein 2)
- GPRC5A (G protein-coupled receptor class C group 5 member A)
- PSD3 (pleckstrin and Sec7 domain containing 3)
- TM4SF1 (transmembrane 4 L six family member 1)
- CEACAM6 (CEA cell adhesion molecule 6)
- DDX60L (DExD/H-box 60 like)
- LOC112694756 (uncharaterized LOC112694756)
- F3 (coagulation factor III, tissue factor)
- SLC38A2 (solute carrier family 38 member 2)
- ERO1A (endoplasmic reticulum oxidoreductase 1 alpha)
- ITPRID2 (ITPR interacting domain containing 2)
- PTPRR (protein tyrosine phosphatase receptor type R)
- ARL6IP1 (ARL6 interacting reticulophagy regulator 1)
- LDHA (lactate dehydrogenase A)
- SKAP2 (src kinase associated phosphoprotein 2)
- NPSR1 (neuropeptide S receptor 1)
- ACTG1 (actin gamma 1)
- PERP (p53 apoptosis effector related to PMP22)
- NDRG1 (N-myc downstream regulated 1)
- KLF6 (KLF transcription factor 6)
- HMGA1 (high mobility group AT-hook 1)
- FNDC3B (fibronectin type III domain containing 3B)
- EZR (ezrin)
- ANXA2 (annexin A2)
- EMP1 (epithelial membrane protein 1)
- S100A4 (S100 calcium binding protein A4)
- CD2AP (CD2 associated protein)
- LY6E (lymphocyte antigen 6 family member E)
- CD59 (CD59 molecule (CD59 blood group))
- UACA (uveal autoantigen with coiled-coil domains and ankyrin repeats)
- ARHGAP42 (Rho GTPase activating protein 42)
- GNAS (GNAS complex locus)
- ARPC1A (actin related protein 2/3 complex subunit 1A)
- TSC22D2 (TSC22 domain family member 2)
- TBC1D8 (TBC1 domain family member 8)
- GREB1L (GREB1 like retinoic acid receptor coactivator)
- SP100 (SP100 nuclear body protein)
- RPS27A (ribosomal protein S27a)
- PGK1 (phosphoglycerate kinase 1)
- COL17A1 (collagen type XVII alpha 1 chain)
- KRT19 (keratin 19)
- SERPINB1 (serpin family B member 1)
- S100A11 (S100 calcium binding protein A11)
- NT5C3A (5'-nucleotidase, cytosolic IIIA)
- VCL (vinculin)
- LRRFIP1 (LRR binding FLII interacting protein 1)
- SERPINE2 (serpin family E member 2)
- SQSTM1 (sequestosome 1)
- PDE4D (phosphodiesterase 4D)
- B2M (beta-2-microglobulin)
- RPL12 (ribosomal protein L12)
- MYOF (myoferlin)
- RPL23 (ribosomal protein L23)
- CEACAM1 (CEA cell adhesion molecule 1)
- S100A6 (S100 calcium binding protein A6)
- DHRS9 (dehydrogenase/reductase 9)
- PARP14 (poly(ADP-ribose) polymerase family member 14)
- SLC35F3 (solute carrier family 35 member F3)
- RIGI (RNA sensor RIG-I)
- RABGAP1L (RAB GTPase activating protein 1 like)
- RNF213 (ring finger protein 213)
- EPS8 (EGFR pathway substrate 8, signaling adaptor)
- HMGA2 (high mobility group AT-hook 2)
- ZMYND8 (zinc finger MYND-type containing 8)
- ZBTB20 (zinc finger and BTB domain containing 20)
- HERC4 (HECT and RLD domain containing E3 ubiquitin protein ligase 4)
- WASF2 (WASP family member 2)
- CTNND1 (catenin delta 1)
- PITPNC1 (phosphatidylinositol transfer protein cytoplasmic 1)
- EIF2AK2 (eukaryotic translation initiation factor 2 alpha kinase 2)
- SPTBN1 (spectrin beta, non-erythrocytic 1)
- IFI16 (interferon gamma inducible protein 16)
- PKM (pyruvate kinase M1/2)
- KRT8 (keratin 8)
- RPL8 (ribosomal protein L8)
- DIAPH2 (diaphanous related formin 2)
- LAMA4 (laminin subunit alpha 4)
- HSPA5 (heat shock protein family A (Hsp70) member 5)
- RPLP2 (ribosomal protein lateral stalk subunit P2)

Gene set: Tofacitinib (citrate)_AsPC-1
Tofacitinib (citrate) perturbation in AsPC-1 cell line (Tahoe Therapeutics)
